# LJP005 BT20 24H-AS-601245-10

Organism: Homo sapiens
Source: Enrichr library LINCS L1000 Chem Pert
Set type: genes differentially expressed after treatment with a drug or compound
Resource: https://clue.io/

Up-regulated or higher (56):
ASPN, PTN, AMDHD2, CCL4, SPARCL1, TYROBP, VEGFA, LUM, ENPP2, MXRA7, CST7, PDLIM3, ANKRD36B, MMP9, ZNF331, ALDH7A1, WT1, SDC2, PLVAP, ARL4C, RGS2, MXI1, LAMP3, IER3, CYB5A,
RGS1, ZDHHC6, ALDH6A1, NDFIP1, FKBP11, IGFBP2, GPNMB, DIO1, DUSP2, CHMP4A, XIST, SQLE, F13A1, SAMSN1, C1QA, P2RY14, TMEM14A, SORD, CYTIP, LGMN, IFRD2, DACH1, IFITM3, SFN, CNPY3,
RAMP1, SLC25A14, PTPRC, SLCO2B1, RGS5, MT1F

Down-regulated or lower (70):
- ADGRG6 (adhesion G protein-coupled receptor G6)
- APOD (apolipoprotein D)
- ARID4B (AT-rich interaction domain 4B)
- BASP1 (brain abundant membrane attached signal protein 1)
- BZW2 (basic leucine zipper and W2 domains 2)
- CAPN6 (calpain 6)
- CCNA2 (cyclin A2)
- CCNB2 (cyclin B2)
- CDC20 (cell division cycle 20)
- CDC25B (cell division cycle 25B)
- CDKN3 (cyclin dependent kinase inhibitor 3)
- CEACAM5 (CEA cell adhesion molecule 5)
- CHERP (calcium homeostasis endoplasmic reticulum protein)
- CHL1 (cell adhesion molecule L1 like)
- CKS2 (CDC28 protein kinase regulatory subunit 2)
- CYP1B1 (cytochrome P450 family 1 subfamily B member 1)
- DHRS2 (dehydrogenase/reductase 2)
- DLK1 (delta like non-canonical Notch ligand 1)
- DNAJB1 (DnaJ heat shock protein family (Hsp40) member B1)
- DNM1L (dynamin 1L)
- E2F2 (E2F transcription factor 2)
- ELF5 (E74 like ETS transcription factor 5)
- FHL2 (four and a half LIM domains 2)
- FOXO3 (forkhead box O3)
- FZD7 (frizzled class receptor 7)
- GABRP (gamma-aminobutyric acid type A receptor subunit pi)
- GAS1 (growth arrest specific 1)
- GPRC5A (G protein-coupled receptor class C group 5 member A)
- H4C3 (H4 clustered histone 3)
- HES1 (hes family bHLH transcription factor 1)
- HMOX1 (heme oxygenase 1)
- HSD17B2 (hydroxysteroid 17-beta dehydrogenase 2)
- HSPA8 (heat shock protein family A (Hsp70) member 8)
- IVNS1ABP (influenza virus NS1A binding protein)
- KLF10 (KLF transcription factor 10)
- KLK11 (kallikrein related peptidase 11)
- KPNA2 (karyopherin subunit alpha 2)
- KRT7 (keratin 7)
- LXN (latexin)
- MAGEA3 (MAGE family member A3)
- MAGEA6 (MAGE family member A6)
- MARCKS (myristoylated alanine rich protein kinase C substrate)
- MKNK2 (MAPK interacting serine/threonine kinase 2)
- MUC5B (mucin 5B, oligomeric mucus/gel-forming)
- NOTCH2 (notch receptor 2)
- NPY1R (neuropeptide Y receptor Y1)
- OLFM4 (olfactomedin 4)
- PIP5K1B (phosphatidylinositol-4-phosphate 5-kinase type 1 beta)
- PRRC2C (proline rich coiled-coil 2C)
- RAD23B (RAD23 nucleotide excision repair protein B)
- RARRES1 (retinoic acid receptor responder 1)
- RPS4Y1 (ribosomal protein S4 Y-linked 1)
- S100A7 (S100 calcium binding protein A7)
- S100A9 (S100 calcium binding protein A9)
- S100P (S100 calcium binding protein P)
- SCAND1 (SCAN domain containing 1)
- SLC6A14 (solute carrier family 6 member 14)
- SMCO4 (single-pass membrane protein with coiled-coil domains 4)
- SNAP25 (synaptosome associated protein 25)
- SPINK1 (serine peptidase inhibitor Kazal type 1)
- SYNCRIP (synaptotagmin binding cytoplasmic RNA interacting protein)
- TCN1 (transcobalamin 1)
- TIMM9 (translocase of inner mitochondrial membrane 9)
- TOX3 (TOX high mobility group box family member 3)
- TP53 (tumor protein p53)
- USP22 (ubiquitin specific peptidase 22)
- VCAN (versican)
- WDR82 (WD repeat domain 82)
- XPO7 (exportin 7)
- ZNF185 (zinc finger protein 185 with LIM domain)
